# BRD-K87176777

Organism: Homo sapiens
Source: Harmonizome dataset LINCS L1000 CMAP Chemical Perturbation Consensus Signatures
Set type: small molecule perturbation
Association: gene-small molecule associations by differential expression of gene following small molecule perturbation
Measurement: gene expression by L1000 assay

Increased expression (252):
RPS3A, BTF3, RPL22, RPS14, RPS15A, LORICRIN, RPL6, WHRN, LCE2B, DSG1, AKR1C3, KRT2, RPS27A, NPR2, TRIM48, VDAC1, DSC1, H2BC9, TGFBI, SULT1E1, COL9A3, CNDP2, UNC5B, RASGRF1, CDSN,
AHNAK, FAT4, RGS14, NFE2L3, CDK2, KIR3DL3, LY6G6C, SCRN1, RGS1, DCTD, KRT1, FMOD, SKAP1, OTUB2, LINC01260, HYAL4, PXN, AMBN, ATP12A, TYR, STK25, EGLN3, EVL, GLI2, CLK2,
KPLCE, NMT2, FASN, ECH1, UCK2, DNAAF11, REC8, RPL4, ANKRD28, EXPH5, ITPR3, C1QTNF3, SMO, ALOXE3, FXYD3, BCL2L10, DYNC2H1, ZNF467, ERBB3, REXO2, PSMD1, CALML5, TCHH, CTNNA1, ZNF516,
MMS19, SCTR, EFNA5, ANKRD6, CDHR1, FN1, SEMA4A, TLK1, GJA8, HOXB2, MC5R, NUP160, SH3BP4, CD200, ROR1, PREP, NPHP4, MGAT3, PCNX2, RPS13, RPL10A, THAP4, UNC93A, CCDC170, JHY,
MAGEA10, COX8A, RAI14, ZKSCAN7, TRPC2, RPS5, CELSR1, TAPBP, GHRH, ANXA2P2, MMP26, MFNG, CISH, SLC26A10P, FABP6, ZNF215, RPL28, GPR88, RPL37, IL19, PATJ, PYCARD, ANGPTL7, GALT, IL5RA,
SEPTIN11, CHAD, RPS29, GFRA3, CCL27, UGP2, IL3, KCNA4, ATP4B, KLK5, NLRP2, LDB1, ZNF239, DTX2, RPL13A, IFNA10, ACKR4, SLC39A4, RRAS2, MIA, ZNF609, GAL3ST1, RPS2, TLX1, SRSF7,
RBMS1, SERPINB9, GPR12, RPS21, HYDIN, MRPL12, HOXB5, HDAC2, TBX10, CHP2, AKR1C1, PDE6B, MMP27, XYLB, CBLIF, CTSC, OR51E2, PSMB5, ARHGEF17, DOCK1, CERS2, RBMS2, RGS20, NEDD4, ING4,
KCNK7, RPL5, KDM4C, RPL29, OCRL, TLCD3A, NAALADL1, RELB, EML3, CPLANE1, IGFBP3, KDELR1, ATXN1, LOX, SLC5A7, B2M, BOLA1, PGLYRP4, RGS9, FGFR3, RIPOR1, FADS1, TTC21B, AZF1, SLURP1,
UBIAD1, TCF12, MDK, MPZL2, FRAS1, SPAG8, CD2AP, OR7C2, ARHGDIA, PDE1B, RIPPLY3, MTNR1B, TMEM109, DOCK6, MMP24, HSPB1, EHMT2, SLC52A1, HDAC9, HSD3B1, FKBP11, FUT2, RUSC2, RNPEPL1, RFX5,
PLCB2, KLF8, KCNA10, HSF4, PKP4, PMEL, RPS6KA4, RPLP0, MYRF, PCDHA5, THTPA, CNR2, RDH8, AP3B1, SPON2, HSPG2, ATIC, PPT2, TACR2, HIVEP3, ZNF217, PSMD14, BMP4, FAM86C1P, AQP5,
FUT7, LTBP4

Decreased expression (214):
TRIM23, USP2, LGMN, GDAP2, ALDOB, NENF, MON1B, EPPIN, NXF3, SPATA6, MCF2, CREBL2, SATB1, C2orf42, GATD3, UBQLN3, SLC6A1, AKAP3, RNF138, DNAJC3, VPREB1, METTL2B, ANKRD13C-DT, ANKRD7, XRCC6,
OLFM4, SHCBP1L, GAPVD1, AP1G1, ACACB, DUOX2, NR1D2, CKMT2, SMCP, MFSD1, MMP8, TMOD1, R3HCC1L, PCYOX1, CHM, RGL1, RABGAP1, TBL2, ERP29, CRISP2, OPRPN, IGLL1, PSMG2, CEP70, AOC3,
SREK1IP1, ETNK2, XYLT1, CRISP3, CSPG5, BRINP2, CEACAM8, ACSBG2, RASSF8, CD177, AKIRIN1, HADHB, MT1G, TRAPPC8, CLTCL1, TMEM184C, SH3GL2, PRSS16, TMPRSS11E, GID4, PPP1R14D, OLR1, ACSL6, AHI1, SARAF,
PSME3IP1, XIAP, SNIP1, MTHFD2L, ASTN2, DMRT1, BACE2, ECEL1, LEFTY1, C1QTNF1, PDE2A, GNA11, SLC14A1, CCDC88A, CPT2, PRND, PSMG1, RBMXL2, PIAS2, MYLK, ASS1, HTR2A, EEF1A1, CDK12, CCDC181,
MYH11, CA4, KCNQ1, PDHA2, COX4I1, PFKFB3, KDM4D, BRDT, SYNE2, GPD1L, CANT1, LDHAL6B, SORT1, ZNF155, ING3, PRM2, FABP1, MSRA, CCT6B, BRINP3, RNPS1, FXR1, FOLR3, SCGB2A2, MROH7,
CYLC2, SUMO1, AREG, ROPN1B, SYNM, NDP, BPI, TTBK2, TNFSF18, CEACAM7, CXCL3, G0S2, PRM1, CXCL2, ZKSCAN5, SERPINB10, DDX4, AP3S2, NDRG3, SURF1, OLIG2, FAHD2A, FSCN3, BAG5, B3GALT2,
UBAP1, FPR1, PGLYRP1, MUC2, DEFA4, AGGF1, NOX1, ENOX2, ERO1A, KHDRBS3, CFL1, PHGDH, KARS1, S100A12, LIPT1, NEK1, SLC16A2, UGT2B17, TENT5C, SCG5, RPL41, ALDH6A1, GOLGA8A, HGFAC, TGFBR1,
MAU2, PLA2G1B, SETX, ABAT, MMUT, PINK1, PIGA, MIR22HG, ELAVL2, ZPBP, KLHL7, LMOD1, KCTD7, AKTIP, ANTXR1, CCDC186, GMNN, IL7R, SEPTIN6, TMED5, BEGAIN, SLC6A16, C1orf54, TCEAL4, STUM,
CITED1, PPEF1, PKIG, DKFZP586I1420, TSPAN13, ZBTB43, FGF12, COL4A3, ANKRD12, IZUMO4, VAPA, FERMT2, CYRIA, PLPBP
